# Gfp-Labeled C-Kit Apl Lin-Sca-1-C-Kit GSE46434 1

Organism: Mus musculus
Source: Enrichr library RNAseq Automatic GEO Signatures Mouse
Set type: genes differentially expressed between conditions of a GEO RNA-seq study

Up-regulated or higher (250):
Hnmt, Kcnq3, Cux2, Arl11, Stambpl1, Fkbp6, Anxa2r1, Brdt, B3gnt5, Cytip, Pard6b, Abhd17b, Clec5a, Pcdh7, Flt1, Tom1, Atg14, Cldn23, Tmem38b, Sec24d, Herpud1, Kctd17, Pdia5, Cyp39a1, 1600014C10Rik,
Gas7, Litaf, Mfap3l, Morc1, Slpi, Fst, Lamb1, Sack1a, Pde1b, Cdc42bpb, Mtus1, Xlr, Dsp, Tmem65, Cask, Plekha2, Gm3883, Csf2rb, Trf, Igll1, Svep1, Snx18, Spry2, Nrg2, Lilrb4a,
Slc38a6, Qng1, Gm2a, Lgr6, Hdac9, Pkd1l2, Rnase2a, Gng11, Snx25, Fcsk, Palld, Cxcr4, Vegfa, Clstn3, Mgl2, Papss2, Gadd45b, Rab3gap1, Stat4, St8sia5, Ly6a2, Ecm1, Ppp2cb, Idh1, Ttll7,
Col11a2, Il1rl2, Clec4e, Grb14, Cacna1f, Fah, Phyh, Mrgpra2b, Spp1, Kmt2b, GM9864, Ptgir, Klhl2, IL1F9, Kdelr3, Pld1, Pld4, Kcnj2, Tmem156, Hp, Ccn3, Tnfsf13b, Slc16a3, Adamtsl3, Ppm1h,
Gbp3, Sgip1, App, Mcemp1, Rnf128, Cdkl5, Acsl1, Anxa2, Msantd3, Gm20521, Phf11d, Rhoj, Thbs4, Vcan, Mttp, Adcy3, Grn, Tob2, Gm18905, Hsd17b7, Msl3l2, Ttc39c, Slc4a5, Arhgap26, Tfec,
AC133103.1, Tex15, Cebpd, Selenos, Lhfpl2, Myo1b, Ccpg1, Pip5k1b, Mst1, Rhou, Degs1, C1qtnf6, Tnnt1, Ly6k, Nopchap1, Arhgef28, Edem2, Kcnk6, Abcd2, Dlec1, Itpr3, Bhlha15, AC168977.1, Wdr31, Sp140l2,
Acadsb, Mrgpra2a, Cd84, Noct, Colec12, Ccdc149, Cyp2c23, Ces1d, Anxa5, Nebl, Il16, Six4, Nxt2, Derl3, Ndrg2, Ctsg, Nt5e, Rab34, Dmkn, Chil3, Ces2c, Emilin2, Mgst2, Cd53, Selenom,
Tmc7, Serpine2, Ptger4, Abhd5, Fkbp11, Mefv, Tmem215, Lrp11, Evi2a, Kif21a, Fn1, Scnn1a, F13a1, Zfp462, Slc49a4, Naga, Slfn4, Clec11a, Tmem108, Pde8a, Fas, Atp9a, Selenop, Zdhhc2, Tlr7,
Gpr141, Hpse, Heph, Six1, Sin3a, Adgre1, Lima1, Plxnd1, Pax8, Ifnlr1, Dnah8, Ifit2, Rnd3, Myadm, Shroom2, Tle1, Dmc1, Sec16b, Adam3, Slc4a8, Tg, Dab2, Ppp2r3a, Trpm2, Gpt2,
Erbb3, Zfp703, Prps1l1, Gsr, Art3, Pi16, Trhde, Tdrd9, Nucb2, Cpn1, S100a6, Ly6c2, Zfp128, F7, Zbtb7b, Myo18b, Prss3b, Il3, Sqor, Oxr1, Perp, Trp53inp1, Egln3, Plpp5, Mcf2l

Down-regulated or lower (250):
Hycc1 Rfx2 Tfr2 Zfp385a Arhgef25 Tpcn1 Gtf2h3 Ugcg Chd3 Zfta Rhd Dapk1 Fut8 Ly86 Slc38a1 Ldb1 Smap2 Abca3 Scmh1 Carmil2 Dapp1 Kcnn4 Map3k20 St3gal5 Mthfd1
Plxnc1 Heg1 Gata2 Hmgb3 Map7 Fhit Ifi203 Cd55 Mllt3 Abcg2 Acsl6 Atp1b2 Zbed3 Ighm Pheta2 Nlgn2 Fyb1 Gfi1b Adcy6 Slc38a5 Rabgap1l H2-T24 Nynrin Pawr Epor
Nt5c2 Aagab E2f6 Map9 Casp3 Emid1 Dnmt3b Stxbp1 Dnmt3a Atp7b Ipo4 Rbmx Zdhhc13 Meis1 Plekha5 Ly9 Tal1 Coro2a Lrrc8c Acss2 Fbxo10 Slc2a3 Shfl Faah Ptprs
Ak3 Nxpe2 Steap3 Hpn Jade2 Tspan33 Abcg4 Slc18a2 Igf2r Btnl10 Aff3 Adgrg1 Gypc Sema4d Angpt1 Ltbp1 Hdgf 2900026A02Rik Atp8b2 Cibar1 Myef2 Mef2c Ctse Sphk1 Hmces
Mbp Itga6 Eng Enpp4 Chst15 Ccdc8 Smo Vopp1 Septin8 Fads2 Slc7a8 Mdga1 Cdc42bpa Clstn1 Mboat2 Plek Retreg1 Zfp512b Cldn13 Calu Tnk2 Mc5r Hemgn Pdlim1 Itih5
Nipa1 Pfkm Pde4b Hk1 Lgals9 Slc25a23 Rnf144a Aqp1 Msi2 Ripor1 Slc25a21 Itsn1 Adgrl4 Ccne1 Kdm5b Zfp783 AI854703 Lrrc1 Slc43a1 Cyth3 Tns1 Txndc5 Tmem109 Col5a1 Enpp5
Mid1 Elovl6 Slc22a3 Ppic Mfsd2b Rhag Grk3 Ca2 Tut4 Apoe Samd14 Zeb1 Hmbs Pklr Ifi47 Pitpnc1 Slc26a1 Slc22a23 Parvb Ece1 Golm1 Cd27 Plxnb2 Tie1 Abcb4
Pitpnm2 Mex3a Shank3 Treml2 Galnt6 Zfp36l1 Abcb1b Bex4 Mical3 Ermap BC035044 Ank1 Gata1 Mapk9 Nckap1 Fads3 Cracd Cttn Runx3 Mink1 Cd48 Trib2 Usp11 Prkar2b Smim1
Spta1 Muc13 Optn Lgals3bp Minpp1 Sox4 Galnt10 Pear1 Spire1 Zfpm1 Adgrg7 Cd24a Klf1 Aldh1a1 Kdm6a Xtbd1 Irf8 Itga2b Hs6st1 Ccnd2 Ca1 Ryk Slc14a1 Gng2 Il6st
Bag2 Zfp362 Sgms1 Macroh2a1 Rasa4 Ppif Cnn3 Add2 Mtap Mns1 Sms Hmgn1 Cd34 Gnb4 Krabd3 Carm1 Pbx1 Zbtb46 Acss1 Myh10 Cpox Slc28a2 Tmcc2 Nudt12 Prex1

Study: GSE46434
